Gene list: FGFR4 knockdown 96h PC3
Species: Homo sapiens
Database: Enrichr library L1000 Kinase and GPCR Perturbations
Set type: genes differentially expressed after knockdown, knockout, mutation or overexpression of the named gene
Resource: https://clue.io/

Up-regulated or higher (300):
ACR ACTB ADAM18 ADAM30 ADAM5 ADAMTS20 ADARB2 ADPRH AFF4 AKAP5 AKAP6 AKIRIN2-AS1 AMHR2 ARFIP1 ARHGAP28 ARMC9 ASCC1 ATF7 ATP11A ATP1B4 ATP6V1D ATPAF2 ATXN2L B3GALT5 B4GALT7
BCLAF1 BDKRB1 BEST2 BFSP2 BIN3-IT1 BMP10 BMP3 BMP8B BTG4 CBL CBLN1 CBX2 CCDC144A CCDC177 CCNK CEP76 CEP97 CFAP43 CHAT CHD7 CHM CNOT4 COLEC10 CSF1 CSF2RA
CTAGE1 CTAGE11P CTF1 CYLC1 CYP2R1 CYTH3 DDR1-DT DDX3X DELEC1 DGCR11 DHRS7 DKFZP434C153 DLGAP1 DMC1 DMRT1 DNAJB12 DUSP21 EDA EIF4A1 ELOA2 ERCC4 ETV3 EWSR1 EXOC6B F2RL2
FAM114A2 FOXN1 FOXN2 FSHR FUT1 GABPA GALR1 GAN GCC1 GDF9 GIN1 GJA5 GLRA1 GNAT2 GNRHR GOLGA6A GOLGA8G GPR162 GPR85 GRID2 GRIP1 GSC2 GTPBP10 H2AC16 H4C4
HERC4 HLA-DRB4 HNRNPA2B1 HNRNPUL2 HPSE2 HTR1D HYAL4 IFNA10 IFNA16 IFNA4 IFNA5 IFNA8 IFNW1 IGH IL36RN IL37 ITGB1 IVL JAK3 JMJD7 KCNA2 KCNK13 KCNK7 KIAA0509 KIR2DL1
KIR2DS3 KLF8 KLHL11 KMT2D KNL1 KPLCE KRT33B KRT37 KRTAP1-3 KRTAP2-4 KRTAP4-7 KRTAP9-9 KSR1 LANCL2 LATS1 LCMT2 LGALS13 LHCGR LILRA5 LILRP2 LINC00588 LINC01587 LNPEP LOC100127886 LOC100130354
LOC100287387 LOC257152 LOC92249 MAGEC1 MAGEC3 MCF2 MEAK7 MED8 MFAP3 MIER2 MLNR MMP26 MTERF4 MTMR10 MTNAP1 MUC3A MUSK NCR2 NEUROG3 NOX3 NPAS3 NRIP2 NSUN7 NUDT7 NYX
OAZ3 OCLM OLAH OR10H2 OR11A1 OR1A1 OR1A2 OR2B6 OR2F2 OR3A1 OR52A1 OR7C1 OR7E19P OR7E87P PAPOLB PAQR5 PBOV1 PCDHGA1 PCDHGA11 PCDHGC3 PDE1B PDPR PHF8 PICALM PLAAT2
POLR2A PPARA PPIA PPP2R3A PPY2P PRDM2 PREX2 PRKG1 PRMT8 PRY PSG6 PSORS1C2 PTPN21 PTPRJ PTTG2 PURG PYY RAD51B RAVER2 RBM26 RBMXL2 RCVRN RER1 REXO4 RFX1
RHEB RPL24 RPS16 RRH SAR1B SCNN1B SCRN3 SCUBE3 SCYL2 SEC14L3 SEC14L4 SEMA7A SENP3 SFT2D2 SH2D3C SLC25A17 SLC25A30 SLC2A11 SLC5A4 SLC5A7 SLC6A20 SLC6A6 SLC8A1 SLC9A7 SMAD5-AS1
SMG7-AS1 SNTG2 SNX13 SPO11 SPPL2B SRPK2 SRSF3 SRY SSX3 ST8SIA2 STX17 TAOK3 TBL1Y TCP10L3 TECTA TEX11 TEX15 TFE3 TIMM17B TLL2 TMC7 TRMT44 TRMT9B TRPC3 TRPC5
TSBP1 TTC12 TWF1 U2AF2 ULK4 USP27X UTF1 VENTX VENTXP1 VHL VPS50 WNT3 XIAP XPNPEP1 ZBTB33 ZBTB40 ZFP69B ZKSCAN8 ZNF132 ZNF208 ZNF391 ZNF407 ZNF460 ZNF480 ZXDB

Down-regulated or lower (300):
UNC13A PCDH11X OR2H1 TBX6 PAIP1 GPR45 RING1 TBP PMCH PPEF1 DNAH6 RBP3 CRYGC LYVE1 OR1D2 LOC100130331 GBX2 WASHC5 THPO PAX1 F2RL3 CEP135 RHD SCAND2P MAP4K2
PPP1R37 MPP2 HCN4 ST7L LOC202181 TEX13A NBR2 ZFR2 FEZF2 CDK2 KLHL1 CFAP46 LZTS1 BCL2L10 L3MBTL1 DCLK2 HOXC11 KIF26B FGF23 WRNIP1 SHOX OR2S2 HCRTR2 GEMIN7 APBA3
SIPA1L3 EPOR ICAM5 CFAP70 NAT8B SCAPER CCZ1 XIST RNF31 GPR12 FBXO24 KLF12 ABCD4 OR2B2 FBXW10B PCDHB1 GSTT4 DOT1L FBXL18 SYMPK ESPL1 DHPS HNF4A TMEM109 PDX1
CEP41 OXT GTPBP1 KCNC4 ZBTB7A MAGEB4 NPVF SLC12A3 PPFIA2 SYP FGFR2 LOC730227 MECP2 CDK3 PTGER1 AMELY RANBP10 PRAMEF10 C8orf44 LOC100506571 IGSF9B POFUT1 MUC8 BTF3P11 ETNK2
PARD6A MYNN PRELP LGALS14 PSG11 H2AP PDE12 CDH8 WNT8B CRYGD GCGR SYN3 MLN SLC6A7 PKD2L1 NEUROG2 SNX29P2 GP9 TACR3 SEMA6C KALRN HOXC5 KRT19P2 UNC93A TMCC2
AVP CPNE6 MED12 SHANK1 MYH15 FOXB1 HCG9 LINC00574 TBX4 CDKL5 DSTYK RFX3 PRDX2 H1-1 CNKSR1 RORC INSRR PKDREJ TEKT2 IL18BP SYCP1 CEND1 LPAL2 TRIM3 CYP2A7P1
CBFA2T2 ACTL7A ANKLE2 ITFG2 TAS2R13 QTGAL S100G RPL12 FLJ11292 TIMELESS GDF11 HTR1A HABP4 KLHL35 PRDM12 SLC4A5 SPG21 CA5A ACTL7B ZP2 PEX16 GRIN2B MYO7B HCG4B IKZF4
TPT1 FASLG DTNB LINC01711 OR10C1 MAML3 FRMD1 LRRN2 CHRM4 ACD PCNX1 HIF3A HTR7 PHF24 ZNF142 ADRA2B DMTN SLC13A4 MRPS12 PAPOLG HOXA6 ADGB MOS TTTY2 TAAR5
RPL29 NOVA2 MED25 TRIM10 GPR27 TACSTD2 TRPC7 PKNOX1 NCLN UBC XYLB KCNQ4 OR10H1 SIRT3 WDTC1 LTC4S CHRNG PEX3 PCIF1 PPOX GFI1B PRPF4 TMEM212 CACNA1F NAALADL1
ANKRD40 GNRH1 TMPRSS5 MGAT5 FAM76A MAST2 RBPJL NR2E3 HRH2 CDH22 EMX1 ARMCX4 ZNF550 CDADC1 CTIF DAB1 RPS3A TSPO2 POU6F2 ZNF44 ZNF221 PMCHL1 DLGAP2 SYT12 RPS14
IBA57 RPS20 GNRH2 RGS3 KCNB2 ZNF154 TRPC2 OPRL1 CEACAM4 PCDHA5 MPL NEU3 THRA GPATCH4 TBC1D2B MYOD1 LAP3 MAST1 FOXL1 CDC14A TEDC2 BCL9 DDX19A NPRL3 CNTN2
SOX1 CYP2W1 TAS2R9 RHO MPPED1 SLC25A23 SLC5A2 NPY2R NEUROG1 TAS2R8 KIAA0319 GBX1 PDE6A LOC400084 DSCR4 ESRRB ZNF639 YWHAH-AS1 ACTG1 H3-4 MRPS18C PART1 CRYBA4 FAM215A G6PC2
